Set: Trimethadione-535 mg/kg in Water-Rat-Heart-3d
Species: Rattus norvegicus
Database: Enrichr library DrugMatrix
Set type: genes differentially expressed in rat or human cells and tissues after a compound
Resource: https://ntp.niehs.nih.gov/drugmatrix/

Up-regulated or higher (300):
Acaa2 Acad8 Acadl Acadm Acat1 Acsl1 Actl6a Adamtsl4 Adora3 Adprhl1 Afg3l2 Ahdc1 Ak3 Akr1a1 Akt2 Aldoc Ankmy2 Ankrd9 Araf Arhgap21 Arl6ip5 Asxl1 Atp1b1 Banf1 Bckdhb
Bckdk Bhlhe41 Bzw2 C1h19orf81 C20h6orf136 Capn15 Cav1 Ccdc47 Ccng1 Cd36 Cd63 Cdadc1 Cdc5l Cdk1 Cdv3l1 Chkb Chst10 Cidea Clic5 Clu Clybl Cnot7 Cnot8 Coa5 Cog2
Copa Copb2 Cops4 Coq10a Cox10 Cox5a Cox6a2 Cpt1a Cpt1b Cpt2 Cs Csde1 Ctnnal1 Ctsf Cycs Dapk1 Dars1 Dctn5 Ddx1 Decr1 Dhrs11 Dhrs7c Dlc1 Dmac1 Dnaja2
Dnajb9 Dock9 Dsp Dusp11 Dusp3 Echs1 Efr3a Ehd4 Eif4g2 Eif5b-ps1 Emc2 Emc3 Ercc3 Faap24 Fahd2a Fam111a Fam76a Fbxo6 Fhl2 Fitm1 Folr1 Fth1 Fundc1 Fxr2 Galnt2
Gbe1 Ghdc Glod5 Gnpat Golga7 Gpcpd1 Gpihbp1 Guk1 Gypc Hadh Hadhb Hbs1l Herpud1 Hipk1 Hipk2 Hmga2 Hprt1 Hrg Hspb8 Htra1 Iars1 Ibsp Idh3g Il2rg Inhbe
Ip6k1 Itga7 Jade1 Kat2b Kcna2 Kcnt1 Kdelr1 Kgd4 Khdc4 Klc1 Klf15 Kmt2b Kmt5a Lage3 Lamp1 Lamtor2 Lcn2 Lias LOC100125365 Ltbp4 Lzts2 Macrod1 Maf1 Man2c1 Mapt
Marchf6 Mat2b Mavs Mbd3 Mccc1 Mcee Mcrip2 Med1 Mfn2 Mgat3 Mims1 Mlip Mmp2 Mrfap1 Mrpl16 Mrpl17 Mrps23 Mrps24 Mrps5 Msl3 Myh9 Mylk3 Myo1b Nap1l4 Napa
Ndufa10l1 Ndufaf8 Ndufb8 Nedd4 Ngdn Nit1 Nlgn2 Nnt Nol3 Npc2 Nploc4 Nptxr Nr0b2 Nr1d2 Nsmaf Optn Osbpl9 Pabir1 Pccb Pcmtd2 Pdk1 Pecr Penk Perp Phldb1
Pitpnb Pklr Plpbp Plpp3 Pmp22 Pnpla2 Pnrc2 Poglut3 Pole4 Popdc1 Popdc2 Ppa1 Ppfibp1 Ppp1cb Ppp2ca Prkra Psma1 Psma5 Psmb10 Psmb7 Psmd13 Psmd2 Psmd3 Psme1 Psme4
Ptcd3 Ptp4a3 Ptpn3 Pum2 Rabl6 Raly Rexo2 RGD1563521 Rgs5 Rhoa Rmnd5a Rps15 Samm50 Sar1b Sars1 Schip1 Scn4a Scoc Sdhb Selenbp1 Selenop Septin9 Serpini2 Sert1 Sf3b2
Slain2 Slc12a7 Slc25a20 Slc6a8 Slk Smad5 Snx3 Snx33 Sparcl1 Sptbn1 Srsf5 Strn4 Swi5 Sypl1 Tacr1 Tfam Timm21 Tmed2 Tmed4 Tmem126a Tmem14c Tmem256 Tmem38a Tmem50b Tmem65
Tmem80 Tmem82 Tnfsf12 Tnni3 Tnni3k Tns1 Tor1aip1 Trim72 Ttc1 Ttn Tubb4b Txndc12 Txndc15 Ube2b Ubqln4 Ugp2 Uqcrc2 Urgcp Use1 Usp2 Vdac2 Vps51 Wbp2 Wipf1 Zbtb7a

Down-regulated or lower (300):
Arhgef7, Prpf6, Slc38a2, Akap4, Zfp36, Cdkn1a, Rps11, C19h1orf198, Enc1, Bgn, LOC685548, Fos, Ckm, Tcp1, Cox7a2l, RT1-DMb, Sarnp, P4hb, Actn2, Snrpb, Alas2, Sod1, Slc2a4, Cisd1, Tpm1,
Rpl10, Dlat, Pgam1, Csrp3, Rheb, Rpl39, Rpl32, Dst, Rpp14, Usp28, Atp5mf, Gclm, Wdr1, Lmcd1, Ehd1, Rps10, Rab11a, Rangrf, Ndufv2, Col6a3, Tarbp2, Gnb1, Doc2g, Hspa8, Tcp11l2,
RGD1561181, Cox8b, Dot1l, Cebpd, Adprs, Rpl23, Cox7b, Phlda1, Anapc5, Vdac3, Cryab, Mdh2, Alas1, Adsl, LOC120101643, Rps20, Agrn, Plec, Tagln, Tnfrsf12a, Abra, Atp5mc2, C1qbp, Slc25a3, Cfl1,
Etfb, Fbxo22, Vim, Gpc1, Tgoln2, Rps6, Ccnt2, Lrpprc, Ccn2, Mxd4, Klhl41, Cox14, Rps5, Spop, Pts, Pofut2, Cd74, Hcfc1r1, Psmd6, Wls, Akt1, Mgp, Armcx2, Mrpl4, Depp1,
Dstn, Nrep, Ppp1r3c, Bmal1, Dusp7, Smpd1, Baiap2, Itm2c, Bri3, Ndufa3, Casq1, Paqr6, Eif3h, Apoe, RT1-Da, Zfp36l1, Luc7l2, Itgb1bp2, Slc25a4, Ldha, Alb, Ldhal1, Coq7, Tsc22d1, Scn7a,
Cdc42, Dynll1, Snrpel1, Smap2, Hnrnpm, Cisd3, Nme2, Psma6, Arf5, Hspe1, Ndufb5, Cavin3, Hmbs, Ca3, Lypla2, Gja1, Rps8, Ldhb, Col4a5, Col5a1, Dcn, Arf4, Irf7, Zfand6, Ndufs2,
Psmb4, Retreg1, Sh3bgr, Pde4dip, Irf2bpl, Pgap6, Zfx, Rack1, Ndufb11, Lgals1, Ppp1r14c, Kank1, Ing4, Spink8, Pcbp1, Pacsin3, Fhl1, Park7, Hmgn1, Ybx1, Shb, Ednra, Dync1li2, Pdk4, Fabp4,
C17h6orf62-ps1, Suclg1, Pdlim3, Arl8b, Ybx3, Prdx2, Kmt5c, Tsc22d4, Calm3, Zfp638, Scn1b, Uqcrh, Arid2, Igfbp3, Atf3, Ankrd13c, Cr1l, Ucp2, Acta1, Idh3a, Eef1g, Hand1, Crybb1, Hopx, Mrpl27,
Acta2, Ndufb7, Pgk1, Btg2, Rps17, Polr2f, Inha, Xirp1, Dram2, Rpsa, Slc35f5, Apoo, Tmcc2, Hspb3, Churc1, Pth2r, Thada, Ppif, Gabarap, Sorbs2, Fam162a, S100a16, Rpl29, Ldb3, Atp5f1a,
Ndufs6, Wsb2, G0s2, Miga2, Lamtor4, Atp5po, Rrad, Timm23, Igfbp5, Atp5f1d, Tgm2, Atp5mc1, Myl3, Obscn, Hsbp1, Pla2g5, Ca14, LOC690109, Rnasek, Babam1, Col5a3, Slc6a18, Slc4a1ap, Pnrc1, Pcolce,
Hhatl, Rpl35a, Mybpc3, Rnase4, Vegfa, Sln, Ywhah, Pdlim4, Dus1l, Serpinh1, Glul, Lmod2, Casq2, Nop10, Itpa, Lypla1, Ap2m1, Src, Eln, Hspb6, Pmpca, Hk1, Mrps30, Tpm2, Rd3l,
Rpl6, Rps3a, Rraga, Rtl8a, Sub1, Acadvl, Agl, Txnip, Vegfb, Cav3, Pkp2, Selenow, Tppp3, Atp5f1c, Mrps12, Cops9, Tpt1, Ece1, Dennd5a, Adamts1, Gda, Grpel1, Col6a1, Tmod3, Prkar1a
